Prediction Pig Leg1S Hepg2 GSE145329 1
Mus musculus, Enrichr library RNAseq Automatic GEO Signatures Mouse

Study: GSE145329
Set type: genes differentially expressed between conditions of a GEO RNA-seq study

Up-regulated or higher (250):
1110065P20Rik 1810055G02Rik Abcg2 Abi1 Adamts4 Adat3 Adcy7 Adgrg2 Ahnak2 Ahr Ak6 Aldh1a3 Alg3 Anks4b Anxa11 Apbb1ip Arfgap2 Asb6 Atox1 Atp2b4 Atp6v0e Atp6v1g1 B4gat1 Baiap2 Bcar1
Bcl3 Bcl6 Bdnf Bltp3b Brcc3 Btbd6 Btbd9 C1rb Hpca Cacnb2 Cav1 Ccdc51 Ccdc77 Ccdc85c Ccne1 Cd2bp2 Cebpd Cenpi Chm Cideb Cited2 Clns1a Commd4 Coq6 Crim1
Crispld2 Ctdp1 Ctdspl Cyp1a1 Cyp39a1 Dapp1 Dctn5 Ddrgk1 Ddx19b Dnajb4 Drc10 Eef1d Ehd3 Eif3g Eif4ebp3 Eipr1 Elapor1 Epc1 Epdr1 Epop Etl4 Fen1 Fkrp Flrt2 Fn3krp
Foxc1 Foxq1 Foxred1 Ftl1-ps2 Ftl2-ps Fzd2 Gab2 Gdf7 Gemin4 Gfod2 Gipc2 Gm10167 Gm11581 Gm12251 Gm12715 Gm12734 Gm13332 Gm14046 Gm14108 Gm14776 Gm15264 Gm15590 Gm15596 Gm17383 GM28038
Gm32111 Gm43812 Gm44282 Gm5267 Gm5446 Gm5846 Gm6158 Gm6606 Gm7369 Gmppb Golga3 Gpld1 Gps1 Gstm2 Gtpbp8 H2bc13 H2bc21 Hax1 Hnmt Hps6 Hspe1-ps4 Hyal2 Iqch Jmjd4 Kcnk5
Kcnt2 Klf16 Krt14 Lactb Lims2 Lrrc61 Mamdc2 Map6d1 Matn2 Max Mccc1 Mcts2 Miga2 Mlycd Mogs Mok Mon1a Mras Mrpl38 Mrpl54 Msrb3 Myh14 Myl9 Myo7b Naprt
Ndst1 Necab3 Nedd8 Nek6 Nfkbia Nipal1 Nop16 Notum Nova2 Nrxn3 Nt5c2 Nudt6 Nxn Opa3 P4hb Pafah1b3 Pbx4 Pgp Pla2g15 Plpp1 Plscr4 Plxna1 Polr3e Ppme1 Prelid1
Prkch Prmt7 Psmb5 Ptcd1 Ptk2b Rabgef1 Raly Rassf7 Rbm10 Rbm19 Relb Relt Rhov Ric8a Rin2 RP23-157N11.6 Rpl7 Rps2 Rufy1 Sapcd2 Sh2d4a Sh3bp4 Shb Slc25a25 Slc36a1
Slco4a1 Smim10l1 Snapc1 Snx1 Specc1 Spsb1 Sptbn2 Srcap Srp19 Ssna1 Stxbp6 Suds3 Sync Syt12 Tarbp2 Tars3 Tbc1d1 Tbrg4 Tent5b Timm50 Tjp2 Tle4 Tm2d3 Tm4sf19 Tnnc1
Tomm34 Top3b Tor1a Tra2a Traf4 Trappc12 Trim14 Tspan12 Ttc5 Tuft1 Ube2c Uimc1 Vegfc Vps37b Wnt9a Xxylt1 Yif1a Zc3hav1 Zcchc24 Zfp142 Zfp316 Zfp579 Zfp646 Zfp827 Zfp871

Down-regulated or lower (250):
2610021A01Rik, Abca8b, Abhd17b, Abraxas1, Acad11, Acsl1, Ahsa2, AI597479, Ak9, Akt2, Alkbh8, Amn1, Amz2, Ankrd10, Ankrd13d, Ankrd40, Arhgap11a, Arid4a, Arl6ip6, BC023829, Bivm, C5ar2, Cacna1c, Cacna1f, Calcoco1,
Card9, Ccnl1, Ccnt1, Cdc42se1, Cdca4, Cdk5rap3, Cdkn1c, Cep126, Cep85l, Cep95, Cers4, Cfap263, Chmp5, Cntrl, Col15a1, Cox8a, Crat, Cryl1, Cstf1, Ctdsp2-ps, Cul9, Cxcl9, Cyp2r1, Cyth1, Dbndd2,
Dcp1b, Dennd6a, Dlg5, Dmtf1l, Dmtn, Dnah14, Dnah17, Dock6, Donson, Dot1l, Dscc1, Dusp6, Dusp7, Edem3, Egr1, Eif2s3y, Elfn2, Epb41l4b, Epm2aip1, Erlin2, Ezh1, Far1, Fbxo10, Fbxo46, Fgf2,
Fgf9, Fhip2b, Fitm2, Fos, Fosb, Foxp2, Frmd4a, Gaa, Galnt3, Ggh, Galt, Glg1, Gm11604, Gm12479, Gm12788, Gm14682, Gm15500, Gm15583, Gm15719, Gm16200, GM17374, Gm18012, Gm20521, GM20721, Gm2522,
Gm28047, Gm5263, Gm5315, Gm6204, Gm7488, Gm9227, Gnai1, Gpi1, Gpt2, Grik4, Hdac1-ps, Hic1, Hpf1, Hrc, Hykk, Idh1, Ier2, Ift38, Ift80, Insig2, Rif1, Ipcef1, Iqgap3, Itgb4, Itpr3,
Jade3, Jph3, Kansl1, Kbtbd7, Khnyn, Kif15, Kif18b, Mpp1, Klhdc2, Klhl32, Kmt2b, Kntc1, Kremen1, Kyat1, Lactb2, Lancl1, Lcor, Letmd1, Lmbrd2, Lratd2, Ltbp4, Mad2l1, Mcoln3, Med22, Mgat5b,
Mis18bp1, Mknk2, Moap1, Msl2, Mterf2, Mturn, Nags, Nkap, Ntn1, Ociad1, Olfm1, Opcml, Orai3, Pcbp4, Pcdhb16, Pcmtd2, Per3, Pgap1, Phf3, Phka1, Pip4k2b, Pitpnb, Pkn2, Plekha5, Plekhg5,
Ppcdc, Prkcd, Prr11, Prss8, Pskh1, Psrc1, Ptk2, Ptpn13, Lars1, Rab21, Ralgapb, Rapgef3, Rb1, Rbak, Rbl2, Retsat, Rgs20, Rhebl1, Rnaset2b, Rnf141, Rnf207, RP24-191C23.4, Rpl3, Rragb, Rtn3,
Rybp, S1pr3, Sanbr, Sat1, Sbf2, Scd3, Scn2a, Secisbp2l, Setbp1, Sirt6, Slc23a2, Slc25a22, Slc40a1, Slc43a1, Slc66a2, Slc71a2, Spc24, Spry2, Srr, Srsf5, Ssbp2, St8sia4, Syap1, Tada2a, Tap2,
Tbc1d15, Tbc1d24, Tcea1-ps1, Tepsin, Thnsl1, Timm44, Tmem120b, Tmprss3, Ttc21b, Ypel2, Zbtb3, Zc3h7a, Zc3h8, Zcchc7, Zcrb1, Zfp1007, Zfp182, Zfp236, Zfp292, Zfp329, Zfp36l1, Zfp386, Zfp560, Zfp644, Zfp90
